Cepharanthine_SW 1088
Homo sapiens, Harmonizome dataset Tahoe Therapeutics Tahoe 100M Perturbation Atlas

Cepharanthine perturbation in SW 1088 cell line (Tahoe Therapeutics)

Set type: drug perturbation
Association: gene-drug perturbation associations by differential expression of gene following drug perturbation
Measurement: gene expression by RNA-seq

Increased expression (100):
COL6A3 FTH1 TGFBI HOOK2 SDC4 VEGFA TMSB4X EEF2 ADM CALR MT2A HLA-B SHB COL6A2 C1D SRRM2 LOXL2 FLNA SMAD3 PPP1R15A STC1 FLNB SF3A1 POLR2A RND3
SCD AKAP12 COPA DDIT4 CLTC AKAP9 ARHGAP32 FAM13A FAM219A ITCH TPM3 COL7A1 TRRAP EIF4H SREBF2 ITPR3 FNIP1 YEATS2 PLEC RPN1 ARRDC3 UBA6 MAP4K4 SPTBN1 TNIP1
SMYD3 HSPA8 UBR1 HYCC1 SLC25A37 NOTCH2 ANKRD11 ELP2 COL6A1 STK10 PLD3 HMGCS1 SLC2A3 MKNK2 TGFB1 KYNU OGT APP CEMIP2 ARID5B MYO9B WWTR1 KLF10 MMP2 CHMP4B
SKAP2 RPL23 PRRC2C IGF2 PGM3 SUPT5H ITGA2 RPL8 IL6 FMNL2 APLP2 LDLR NFE2L1 SFTPA2 PMM2 HSP90AB1 ABL1 HSPA9 HIVEP2 SEPTIN9 KDM5C TM4SF1 GFPT1 TRIP12 SNRNP200

Decreased expression (100):
- IGFBP3 (insulin like growth factor binding protein 3)
- CALD1 (caldesmon 1)
- F3 (coagulation factor III, tissue factor)
- LOX (lysyl oxidase)
- COL1A2 (collagen type I alpha 2 chain)
- COL1A1 (collagen type I alpha 1 chain)
- PSD3 (pleckstrin and Sec7 domain containing 3)
- PRSS23 (serine protease 23)
- CAV1 (caveolin 1)
- CDH13 (cadherin 13)
- VIM (vimentin)
- VCL (vinculin)
- GBE1 (1,4-alpha-glucan branching enzyme 1)
- DST (dystonin)
- TIMP3 (TIMP metallopeptidase inhibitor 3)
- POTEF (POTE ankyrin domain family member F)
- PKM (pyruvate kinase M1/2)
- MARCKS (myristoylated alanine rich protein kinase C substrate)
- GAPDH (glyceraldehyde-3-phosphate dehydrogenase)
- FNDC3B (fibronectin type III domain containing 3B)
- DPYD (dihydropyrimidine dehydrogenase)
- TFPI (tissue factor pathway inhibitor)
- MEF2A (myocyte enhancer factor 2A)
- TRIO (trio Rho guanine nucleotide exchange factor)
- GLIS3 (GLIS family zinc finger 3)
- RBMS3 (RNA binding motif single stranded interacting protein 3)
- CD44 (CD44 molecule (IN blood group))
- ZSWIM6 (zinc finger SWIM-type containing 6)
- ERO1A (endoplasmic reticulum oxidoreductase 1 alpha)
- LMAN1 (lectin, mannose binding 1)
- CALU (calumenin)
- HSPA5 (heat shock protein family A (Hsp70) member 5)
- PTMA (prothymosin alpha)
- PABPC1 (poly(A) binding protein cytoplasmic 1)
- PDLIM5 (PDZ and LIM domain 5)
- PGK1 (phosphoglycerate kinase 1)
- TPM1 (tropomyosin 1)
- DIAPH3 (diaphanous related formin 3)
- SEPTIN7 (septin 7)
- SERPINE2 (serpin family E member 2)
- TPI1 (triosephosphate isomerase 1)
- DLG1 (discs large MAGUK scaffold protein 1)
- SEMA5A (semaphorin 5A)
- TPST1 (tyrosylprotein sulfotransferase 1)
- TENT5A (terminal nucleotidyltransferase 5A)
- VDAC1 (voltage dependent anion channel 1)
- TAS2R14 (taste 2 receptor member 14)
- RRBP1 (ribosome binding protein 1)
- THBS1 (thrombospondin 1)
- NDRG1 (N-myc downstream regulated 1)
- PHLDA1 (pleckstrin homology like domain family A member 1)
- TMSB10 (thymosin beta 10)
- MACF1 (microtubule actin crosslinking factor 1)
- SSBP2 (single stranded DNA binding protein 2)
- DNAH11 (dynein axonemal heavy chain 11)
- GLG1 (golgi glycoprotein 1)
- SPDYA (speedy/RINGO cell cycle regulator family member A)
- NBEAL1 (neurobeachin like 1)
- CADM1 (cell adhesion molecule 1)
- QKI (QKI, KH domain containing RNA binding)
- MAP4 (microtubule associated protein 4)
- PLOD2 (procollagen-lysine,2-oxoglutarate 5-dioxygenase 2)
- FBN1 (fibrillin 1)
- PLCB4 (phospholipase C beta 4)
- TNPO1 (transportin 1)
- DCBLD2 (discoidin, CUB and LCCL domain containing 2)
- RAI14 (retinoic acid induced 14)
- TNS3 (tensin 3)
- KCNMA1 (potassium calcium-activated channel subfamily M alpha 1)
- AP3B1 (adaptor related protein complex 3 subunit beta 1)
- ENO1 (enolase 1)
- PRKCA (protein kinase C alpha)
- MAP1B (microtubule associated protein 1B)
- FTL (ferritin light chain)
- SEC31A (SEC31 homolog A, COPII component)
- COL5A2 (collagen type V alpha 2 chain)
- MYLK (myosin light chain kinase)
- WNT5A (Wnt family member 5A)
- TPT1 (tumor protein, translationally-controlled 1)
- RNF145 (ring finger protein 145)
- TENM3 (teneurin transmembrane protein 3)
- SLC39A14 (solute carrier family 39 member 14)
- RAB7A (RAB7A, member RAS oncogene family)
- SRPK2 (SRSF protein kinase 2)
- FRMD4A (FERM domain containing 4A)
- ERRFI1 (ERBB receptor feedback inhibitor 1)
- MBD5 (methyl-CpG binding domain protein 5)
- NCAPG2 (non-SMC condensin II complex subunit G2)
- CHD9 (chromodomain helicase DNA binding protein 9)
- TNNC1 (troponin C1, slow skeletal and cardiac type)
- CERT1 (ceramide transporter 1)
- HMGA2 (high mobility group AT-hook 2)
- AKT3 (AKT serine/threonine kinase 3)
- PDIA3 (protein disulfide isomerase family A member 3)
- SLC4A7 (solute carrier family 4 member 7)
- HERPUD1 (homocysteine inducible ER protein with ubiquitin like domain 1)
- ARF1 (ARF GTPase 1)
- RAB5A (RAB5A, member RAS oncogene family)
- TAGLN2 (transgelin 2)
- SLC8A1 (solute carrier family 8 member A1)
